Organism: Mus musculus
Source: Enrichr library TF Perturbations Followed by Expression
Set type: genes differentially expressed after knockdown, knockout, mutation or overexpression of the named gene
Resource: http://www.ncbi.nlm.nih.gov/geo/

Up-regulated or higher (309):
Hk1, Hp, Abcd3, Herpud1, Rgs16, Serpinf1, Eci2, Pcbp2, Itih4, Cops6, Rplp1, Cct4, Pomp, Psd, Fgb, Eif5, Ubb, Saa4, Psmb4, Prdx5, Sar1b, Mrpl24, Rnf10, Psmd3, Nit2,
Tst, Ndufs1, Ddt, Gch1, Itih1, Zwint, Cog6, Psma7, Slc10a1, H2bc4, Rps7, Atp5f1e, Cfi, Tspo, Rnase4, Lrg1, Aamp, Pgk1, Cct8, Hsd17b4, Chchd10, Mgst1, Ndufa8, Ndufs3, Rbp1,
Rpl8, Igfbp4, Cpn1, Rps2, Slc2a2, C4a, Srpra, Etfa, Ptms, Prkcsh, Agxt, Phlda1, Arf1, Rnf167, Msmo1, Rpl3, Gne, Pemt, Slc25a20, Phyh, Atp6v0d1, Rack1, Pdhb, Ndufa9, Clec4f,
Adh5, Pcbp1, Csad, Hadh, Nucleolin, Ang, Rbp4, Acadm, Rpl10a, Hint1, Selenof, Hsp90b1, Proc, Hmgcl, Dhrs1, Rps27a, Rps6, Rpl28, Ndufb11, Tlcd4, Dscaml1, Phb2, Gabarap, Upp2, Timm23,
Gnai3, Slc27a2, Rpl22l1, Hagh, Slc3a2, Pck1, Hsp90ab1, Gabarapl1, Scp2, Alad, Timm13, Dhrs4, Srp68, Suclg1, Saraf, Retreg2, Rps11, Rpl7a, Copa, Pxmp2, Cideb, Apoh, Gas5, Fdx1, Eef1a1,
Cyc1, Ppib, Manf, Rpl6, Rcl1, Comt, Lmo7, Eef2, Agt, Rpl21, Pcyt2, Tdo2, Psma5, Fdps, Fkbp2, Cd81, Txndc5, Tef, Lcat, Echs1, Pon1, Stbd1, Elovl5, Ppp2r5a, Acox1,
Rps19, Atf5, Hadhb, Hpn, Ephx2, Rpl10, Rarres2, Cebpa, Fggy, Ahsg, Pabpc1, Gstt2, Lipc, Uqcrq, Tpi1, Elovl2, F13b, Rpl7, Plpp3, Krt8, Slc27a5, Npc1, Lpin2, MARC2, Apoa5,
Cd164, Sdhc, Rplp0, Fah, Gnmt, Snrk, Nr1d1, Fads1, Ndufs2, Aqp9, Polr2k, Idi1, Etfdh, Vnn1, Atp5f1c, Scarb1, Sdhd, Dvl1, Dynll1, Igfbp2, Cyp8b1, Cpt1a, Ndufb9, Hgd, Col18a1,
Ndufc1, Rps5, Eif3c, Slc38a4, Uqcrc1, Ctsh, Cd74, F10, Sec14l2, H6pd, Psmb6, Hmgcs2, Rnf149, Ppdpf, ADH1A, Vps28, Por, Psmd6, Apoa4, Stard10, Serpinc1, Selenbp1, Rps3, Morf4l1, Cct7,
Igkc, Pnp, Slc37a4, Eci1, Apoc2, Apom, Itih2, Erp44, Psmd4, Hsd17b11, Dnaja3, Hspa8, Adk, Krt18, Aldh3a2, Trmt1, Bckdhb, Dbp, Abcb4, Rac1, Msrb1, Gstt1, Rabac1, Npm1, Inmt,
Ldha, Slc25a47, Rnf5, Dhrsx, Cyp1a2, Itih3, Atp5po, Slc25a39, Aadac, Psma2, Ndufv1, Eif4a2, Prm1, Ybx1, Psmd1, Cd302, Fdft1, Higd2a, Tmem97, Serpinf2, Etfb, Ubxn1, Sephs2, Acsl1, Bsg,
Retsat, Hspa5, Fam107b, Cyp17a1, Rpl13, Ctsl, Eif3g, Gaa, Ndufb8, Tmem205, Rab9, Fabp2, Rpl19, Ech1, Ndufa11, Eif1, Gps1, Sirt3, Apof, Snap47, Vkorc1, Vtn, Serping1, Eef1d, Hmgcs1,
Capns1, Cst3, Sdc4, Sigmar1, Ak2, Atraid, Psmb3, Ndufa13, Plg

Down-regulated or lower (198):
Aass, Abcc3, Acaa2, Acly, Acsl5, Adipor2, Alas1, Alb, Aldh1a1, Aldh2, Aldh9a1, Aldob, Ambp, Apcs, Apob, Apoc1, Aqp8, Arg1, Arl5a, Arpc2, Tat, Atl2, Atp5mk, Atp5pf, Azgp1,
B2m, Bag3, Bhmt2, C2cd2, C3, C9, Cd47, Cd5l, Cdo1, Cebpb, Cfhr1, Cfhr2, Chd4, Clu, Cmtm8, Cox17, Cox6a1, Cox6c, Cox7b, Cox7c, Cp, Cps1, Cxcl9, Cyb5b, Cyb5r3,
Cyp26a1, Cyp2e1, Dbi, Dcn, Ddit4, Dio1, Dmgdh, Dnaaf10, Dstn, Dusp1, Elob, Elovl6, Ephx1, Epn1, Errfi1, Ethe1, F7, F9, Fabp1, Fabp5, Fasn, Fbp1, Fgg, Fmo1, Fmo3,
G6pc1, Gbp3, Gdpd3, Glrx3, Gnai2, Gng5, Gpam, Gsta3, Gstm1, Gstm3, Gstp1, Gstz1, Hal, Hamp, Hao2, Hif1a, Hpx, Hsd3b7, Hspe1, Dap, Id2, Igf1, Igfbp1, Impa1, Itm2b,
Iyd, Jund, Kdelr1, Krtcap2, Laptm4a, Lect2, Lst1, Ly6e, Marchf6, Marco, Mbl2, Mia2, Mmut, Mst1, MT2A, Mxd4, Ndfip1, Ndufa5, Ndufa7, Ndufab1, Ndufb5, Nfe2l2, Nnmt, Nop10, Oat,
Orm1, Orm2, Ormdl3, Otc, Pah, Pcdha12, Pdcd4, Pgm2, Pgrmc1, Pigr, Plk3, Polr2l, Prdx1, Prdx4, Prlr, Prodh2, Psen2, Psmb8, Psmb9, Ptp4a1, Pzp2, Qdpr, Rdh11, Reep6, Rgn,
Rida, Rnf11, Rnpepl1, Rpl34, Rpl37, Rpl41, Rpl5, Rps24, Rps26, Rps28, Rsrp1, S100a10, Sec61g, Slc22a1, Slc25a15, Slc25a19, Slc25a25, Slc31a1, Slc44a1, Slirp, Snrpe, Snx9, Xdh, Spg21, Srebf1,
Tab2, Me1, Tcn2, Tex261, Tfpi2, Thrsp, Tmem176a, Tmsb4x, Tomm7, Tra2b, Ttr, Tubb3, Ubc, Ubl5, Ugp2, Ugt1a10, Uox, Uqcr10, Uqcrc2, Zap70, Zbtb20, Zc3h3, Zfp36l1

Gene list: NFE2L2 KO MOUSE GSE867 CREEDSID GENE 726
Study: GSE867
